Organism: Homo sapiens
Source: Harmonizome dataset LINCS L1000 CMAP Signatures of Differentially Expressed Genes for Small Molecules
Set type: small molecule perturbation
Association: gene-small molecule associations by differential expression of gene following small molecule perturbation
Measurement: gene expression by L1000 assay

Increased expression (5):
NME4, NR3C1, PDLIM5, PLOD2, SLC4A4

Decreased expression (11):
- PLEKHM1 (pleckstrin homology and RUN domain containing M1)
- CD74 (CD74 molecule)
- IGLL3P (immunoglobulin lambda like polypeptide 3, pseudogene)
- AUTS2 (activator of transcription and developmental regulator AUTS2)
- ARL4C (ARF like GTPase 4C)
- IGHM (immunoglobulin heavy constant mu)
- SULF1 (sulfatase 1)
- ASPN (asporin)
- 1060P11.3
- FGFR2 (fibroblast growth factor receptor 2)
- IGL (immunoglobulin lambda locus)

Set: BRD-K61737877_VEGF Receptor 2 Kinase Inhibitor IV_VCAP_24.0_h_10.0_um
